# Dcx KO mouse GSE35366 sample 1617

Organism: Mus musculus
Source: Enrichr library Gene Perturbations from GEO
Set type: genes differentially expressed after knockdown, knockout, mutation or overexpression of the named gene
Resource: http://www.ncbi.nlm.nih.gov/geo/

Up-regulated or higher (291):
Cntnap2, Gm10762, Pappa2, Nog, Dpm1, LOC100505027, Rgs17, Cbr3, Fgf13, Slc9a7, Gm20754, Hmgn5, Hspa1a, Stk25, Glis1, Gca, 5730453C05Rik, AI605517, Cdh1, Magef1, Ajuba, AI606473, BC028454, A330009N23Rik, Chaserr,
Coq8a, Megf9, Pla2g4e, Crlf3, Prdm8, C230021G24Rik, Kctd16, Ccl21a, Camk4, Gzmn, Tstd2, Fnip2, Ppil6, Cep290, Ankrd49, Galntl6, Shfl, Plvap, C030007I01Rik, Abhd3, Dzank1, Zcchc10, Xbp1, Calcr, Thoc1,
Mta3, Gm2192, Grik1, Nrgn, Grin3b, A430028G04Rik, Tes3-ps, Cyp4x1, Tmem178, Dlgap2, Ehbp1l1, Sox2ot, Igsf11, Hapstr2, Nap1l3, Mpeg1, Rgs14, Zfp583, LOC100504854, Trpc5, Malat1, Pink1, Insig1, Epn3, Hp1bp3,
Zfp94, Siah1b, 1700023H06Rik, Zfp945, Bmp2k, Enkur, Gm7536, Fos, Irs4, Pmaip1, Myg1, 2810049E08Rik, G730007D18Rik, Ccn2, Gm11110, Nrg3, P2ry13, Csf2ra, 1110038B12Rik, Tacr1, Syt12, Cntn3, Grp, Fst, Pcdhb11,
Spata31f1b, Snx22, Ywhaz, Gfap, Gm4924, Plekhb1, Pla2g3, Gm1976, Slco1a4, Hnmt, Celf4, Slc25a18, Reps2, Cracdl, Prmt8, 1810064F22Rik, Adat2, Gm12371, Cimip1, Tmem255a, Zfp141, Rit2, Itih2, Dkc1, Aif1,
Kdm4c, Agt, Spmip6, 0710001D07Rik, Zfp949, Apcs, Ntf3, Mat2b, C2cd4b, Bmp4, Ogn, BC005561, Prkx, 4932443L11Rik, BC017158, Fam81a, Cdh22, Zfp65, Arfgef3, Fam171b, Baiap2l1, 2310076G05Rik, Nap1l5, Cpne5, Slc16a14,
Ift20, BC048546, Gpr34, Rbm11, P2ry12, Glt6d1, Igip, Spem1, Nrp, Lyz2, Nudt21, Gpr84, Gm3893, Tnr, Cdcp3, Dubr, Pcsk4, Fcer1g, Myh7, Tex26, C030034E14Rik, H3c14, Ddn, Neurod1, 5930403N24Rik,
Npas2, Zfp119b, Styk1, Nkain2, Gm2136, Hoatz, Mthfsl, Vmn1r40, Pakap, Efemp1, Sowaha, Paqr3, Ctxn2, Polr1b, Ube2r2, Zdhhc14, Tspyl1, Vma22, Ephx4, Gk5, Opcml, B330016D10Rik, C330006P03Rik, 9230114K14Rik, Vit,
C030034I22Rik, Cyp20a1, Rnf128, Gpc5, Aven, Zfp74, Retnla, Sos2, 4933412E24Rik, Snap25, Cutc, Gt(ROSA)26Sor, 9130024F11Rik, Rasgef1a, Abhd6, 6720475J19Rik, Esco1, Zfp365, 2010315B03Rik, Tmem250, Haus6, Ociad2, Samd12, Zfp658, Prps2,
Egr1, Tmsb15l, Shisa6, Frrs1l, Xist, Tmem267, Cdh9, A430108E01RIK, Zcchc9, Vsnl1, Zfp605, Fam199x, Gm14057, Ccdc59, Zfp229, 1700129O19Rik, Spp1, Inpp4a, 2610021A01Rik, Creg2, Golm2, Avp, Asb13, Crlf2, Taf9-ps,
Mt3, Scoc, Sertad4b, Caln1, Idi1, Lpl, Arxes2, Mlip, Nit2, Rad1, A830018L16Rik, Ppwd1, Shisa4, B230209E15Rik, Fam177a, Gm5859, Rab9b, Rrm2b, Gria3, Spag7, Zfp711, Efr3a, Dnah6, Slitrk4, Hcls1,
Nudt16, Timm9, Slc17a5, Gm4988, Egr3, Rps6, BC023969, Ogfrl1, S100a13, Crh, Folh1, Pdpk1, Zfp612, Rbm12b1, Fbxo11, Gda

Down-regulated or lower (309):
2310008B10Rik, 2310050P20Rik, 2310067E19Rik, 2600002B07Rik, 2610007B07Rik, 2610034E01Rik, 2610202C22Rik, 2810427A07Rik, 2900011L18Rik, 2900012M01Rik, 2900046F13Rik, 2900073C17Rik, 2900084O13Rik, 3110080E11Rik, 4633401B06Rik, 4732423E21Rik, 4833414E09Rik, 4833423F13Rik, 4930425K24Rik, 4930578M01Rik, 4933411D12Rik, 5031426D15Rik, 5330409N07Rik, 5330430C04Rik, 5730409N24Rik,
5830411K21RIK, 6330415B21Rik, 6430706D22Rik, 6720422M22Rik, 6720427H10Rik, 6720462K09Rik, 8030425K09Rik, 8030494B02RIK, 8430408J09Rik, 9130004J05Rik, 9130009I01Rik, 9230110I02Rik, 9330177L23RIK, 9430082L08Rik, 9530029O12Rik, 9530059O14Rik, 9630005C17Rik, 9630010G10Rik, 9630021D06RIK, 9930017N22Rik, 9930031P18Rik, A230103L15Rik, A430081F14RIK, A730059M13Rik, A830010M09Rik,
A930004J17Rik, A930035E12RIK, AA388235, AA407175, AA409587, AA415038, Abcb1a, Abcc9, Actn2, Adck5, Adgrl4, Ahsp, AI426330, AI835735, AL023051, Alad, Aldh18a1, Ankle1, Anks3, Ano8, Aox4, Ap4m1, Aplnr, Arhgap11a, Arpin,
AU015603, AU018728, AU018740, AU019559, AU022229, AW556556, B130040O20Rik, B230303A05Rik, B830012L14Rik, B930012P20Rik, B930025B16Rik, B930068K11Rik, Bambi, BB211804, Bbs2, BC046401, BC094435, Bfsp1, Birc5, Blvrb, C130015C19, C130051F05Rik, C130075A20Rik, C230037E05RIK, C530014P21Rik,
C80068, C80258, C920006O11Rik, Cacna1c, Ccna2, Ccnb2, Cdca8, Cdk1, Cdkn1c, Celsr1, Cenpi, Ckap2, Cldn5, Clip2, Col1a1, Col1a2, Col3a1, Col4a1, Col4a2, Col6a1, Col6a3, Copg2, Coxfa4l2, Crybg3, Cthrc1,
Ctla2a, Cxcr4, Cyp4f16, D11Ertd80e, D130051D11Rik, D14Ertd725e, D15Wsu126e, D430033H22Rik, D530037H12Rik, D5Ertd255e, D5Ertd798e, D5Wsu152e, D630038D15Rik, D8Ertd51e, D930023I05Rik, Dcbld2, Dcx, Dcxr, Ddx3y, Dep1, Dip2c, DXErtd223e, DXErtd242e, E030024N20Rik, E130002L11Rik,
E230012J19Rik, Efcab7, Efhd2, Ehmt1, Eif2s3y, Emcn, Erdr1x, Esam, Exosc9, F8a, Fbln5, Fbxo5, Foxc1, Fto, Galnt9, Gbx2, Gdpd3, Galt, Gja4, Gm15527, Gm19313, GM19651, GM20120, Gm3579, Gm4432,
Gm6756, Gpatch11, Grhpr, Gucy1a1, H19, Higd1b, Hmbox1, Hnrnpul1, HPVC-PS, Impact, Ints11, Islr2, Itga7, Itpripl2, Jmjd1c, Kdm5d, Kif11, Kif20a, Kif22, Klhl42, L3hypdh, Lama1, Lgals9, Lhx9, LOC100503146,
LOC100503214, LOC100503244, LOC100504612, LOC100505087, LOC548102, LOC552873, LOC552902, LOC552904, LOC552908, LOC553089, LOC553096, Lppos, Lrrc24, Max, Mcm3ap, Melk, Mfap4, MGC7817, Mid1, Mir124a-1hg, Mirg, Mki67, Mllt1, Mtr, Myl9,
Nat9, Ncapd2, Nde1, Neat1, Nemp1, Nid2, Npm3-ps1, Nptx2, Nsg2, Ogt, Olfml3, Ooep, Mia, Pam, Pbk, Pck2, Pdlim2, Pecam1, Phgdh, Phxr4, Pisd-ps3, Plxnb2, Pmch, Pold2, Postn,
Ppp1r10, Ppp2r2cos, Psip1, Ptprs, Rbm45, Rec114, Rgs5, Rhoj, Rian, Rnf38, Robo2, Rusc2, S100a8, S100a9, Serpina3n, Serpinh1, Shox2, Sinhcaf, Slc18a2, Slc30a6, Slc38a7, Slc7a5, Slc9a5, Slitrk6, Sox17,
Spag5, Srrm4os, Stab1, Tatdn2, Tcf7l2, Tead2, Tekt2, Tgfb3, Thbs3, Tk1, Tmem88, Tnc, Trim13, Tsc22d1, Ttll12, Tusc1, Uaca, Ube2c, Uggt2, Uqcr10, Uty, Vps41, Vps52, Vwf, Wdr90,
Xkr6, Xlr3b, Xlr4c, Zbtb12, Zc3hc1, Zfp33b, Zfp384, Zfp513, Zwilch

Study: GSE35366
